Set: Oleic acid_hTERT-HPNE
Species: Homo sapiens
Database: Harmonizome dataset Tahoe Therapeutics Tahoe 100M Perturbation Atlas
Description: Oleic acid perturbation in hTERT-HPNE cell line (Tahoe Therapeutics)
Set type: drug perturbation
Association: gene-drug perturbation associations by differential expression of gene following drug perturbation
Measurement: gene expression by RNA-seq

Increased expression (100):
FN1, STC1, EEF2, MYH9, CD44, COL6A1, FTH1, ITGA2, P4HB, SGIP1, VEGFA, HSP90AB1, SOD2, ITGB1, HIVEP2, NDRG1, MYO10, RUNX1, FNDC3B, B2M, GAPDH, SPTBN1, NOTCH2, ASPH, PABPC1,
KCNMA1, PLEC, MSN, SFTPA2, FLNA, HIPK2, HLA-E, MT2A, SMAD3, SEPTIN9, LOC112694756, DST, ZSWIM6, BNIP3L, NR3C1, P4HA1, EEF1A1, TGFBI, PALM2AKAP2, NAV1, HLA-A, HSP90B1, BRD2, HLA-B, NPM1,
SLC2A3, SIPA1L1, IGFBP7, GOLGB1, LOX, PPP1R15A, ATP2B1, PRKAR1A, GBE1, PHLDA1, ARIH1, CALR, PFKFB3, ANKRD28, TNIP1, CXCL8, STC2, EPAS1, SETD5, COL4A1, EIF4G2, KMT2E, HSP90AA1, MCL1, NPTX1,
TRIO, ENO1, ALCAM, TIMP2, ZBTB38, SET, ERO1A, TMF1, ETS1, APLP2, VEGFC, NFKBIA, MMP14, KTN1, CREB3L2, SPTAN1, ATXN1, TPM3, TNS1, STAT3, COPA, APP, SRRM2, NFKB1, PDIA4

Decreased expression (100):
- COL1A1 (collagen type I alpha 1 chain)
- ADGRB3 (adhesion G protein-coupled receptor B3)
- COL6A3 (collagen type VI alpha 3 chain)
- PRKG1 (protein kinase cGMP-dependent 1)
- HSPA5 (heat shock protein family A (Hsp70) member 5)
- TMSB10 (thymosin beta 10)
- NALF1 (NALCN channel auxiliary factor 1)
- OXR1 (oxidation resistance 1)
- ABI3BP (ABI family member 3 binding protein)
- MMP1 (matrix metallopeptidase 1)
- CAVIN1 (caveolae associated protein 1)
- TPT1 (tumor protein, translationally-controlled 1)
- ADAMTS6 (ADAM metallopeptidase with thrombospondin type 1 motif 6)
- ADAMTS12 (ADAM metallopeptidase with thrombospondin type 1 motif 12)
- VIM (vimentin)
- COL1A2 (collagen type I alpha 2 chain)
- GREM1 (gremlin 1, DAN family BMP antagonist)
- ACTG1 (actin gamma 1)
- RAI14 (retinoic acid induced 14)
- PDE3A (phosphodiesterase 3A)
- PAPPA (pappalysin 1)
- ZEB1 (zinc finger E-box binding homeobox 1)
- CDH13 (cadherin 13)
- MMAB (metabolism of cobalamin associated B)
- PRSS23 (serine protease 23)
- WSB1 (WD repeat and SOCS box containing 1)
- ATP13A3 (ATPase 13A3)
- PRRX1 (paired related homeobox 1)
- RPL34 (ribosomal protein L34)
- KIAA1549L (KIAA1549 like)
- DIAPH2 (diaphanous related formin 2)
- RPS24 (ribosomal protein S24)
- SLC8A1 (solute carrier family 8 member A1)
- SEPTIN11 (septin 11)
- UACA (uveal autoantigen with coiled-coil domains and ankyrin repeats)
- CCDC102B (coiled-coil domain containing 102B)
- SEMA5A (semaphorin 5A)
- TIMP1 (TIMP metallopeptidase inhibitor 1)
- CAV1 (caveolin 1)
- FRMD4A (FERM domain containing 4A)
- EMP1 (epithelial membrane protein 1)
- ARHGAP24 (Rho GTPase activating protein 24)
- SPARC (secreted protein acidic and cysteine rich)
- RPL38 (ribosomal protein L38)
- ITGA1 (integrin subunit alpha 1)
- COL3A1 (collagen type III alpha 1 chain)
- RPL35A (ribosomal protein L35a)
- UBE2E2 (ubiquitin conjugating enzyme E2 E2)
- ABCA1 (ATP binding cassette subfamily A member 1)
- HAS2 (hyaluronan synthase 2)
- PRR16 (proline rich 16)
- VCAN (versican)
- MARCKS (myristoylated alanine rich protein kinase C substrate)
- PTMA (prothymosin alpha)
- DDR2 (discoidin domain receptor tyrosine kinase 2)
- DLC1 (DLC1 Rho GTPase activating protein)
- GLIS3 (GLIS family zinc finger 3)
- HS3ST3A1 (heparan sulfate-glucosamine 3-sulfotransferase 3A1)
- SAMD3 (sterile alpha motif domain containing 3)
- NCKAP5 (NCK associated protein 5)
- TFPI2 (tissue factor pathway inhibitor 2)
- S100A6 (S100 calcium binding protein A6)
- GNB1 (G protein subunit beta 1)
- AKAP12 (A-kinase anchoring protein 12)
- EIF1 (eukaryotic translation initiation factor 1)
- EFCAB13 (EF-hand calcium binding domain 13)
- SBF2 (SET binding factor 2)
- PITPNC1 (phosphatidylinositol transfer protein cytoplasmic 1)
- ERRFI1 (ERBB receptor feedback inhibitor 1)
- TMEM158 (transmembrane protein 158)
- SMURF2 (SMAD specific E3 ubiquitin protein ligase 2)
- TPM4 (tropomyosin 4)
- RPL37A (ribosomal protein L37a)
- CHSY3 (chondroitin sulfate synthase 3)
- RPL31 (ribosomal protein L31)
- FRMPD4 (FERM and PDZ domain containing 4)
- RUNX2 (RUNX family transcription factor 2)
- TENT5A (terminal nucleotidyltransferase 5A)
- TSHZ3 (teashirt zinc finger homeobox 3)
- RPS29 (ribosomal protein S29)
- RFX8 (regulatory factor X8)
- ADAMTS14 (ADAM metallopeptidase with thrombospondin type 1 motif 14)
- BAALC (BAALC binder of MAP3K1 and KLF4)
- RPS21 (ribosomal protein S21)
- RPL26 (ribosomal protein L26)
- SLC25A36 (solute carrier family 25 member 36)
- EDNRA (endothelin receptor type A)
- RASAL2 (RAS protein activator like 2)
- FUS (FUS DNA/RNA binding protein)
- DIRAS3 (DIRAS family GTPase 3)
- RPL28 (ribosomal protein L28)
- FBN1 (fibrillin 1)
- TMEM165 (transmembrane protein 165)
- PGK1 (phosphoglycerate kinase 1)
- BTG1 (BTG anti-proliferation factor 1)
- PMAIP1 (phorbol-12-myristate-13-acetate-induced protein 1)
- RPL9 (ribosomal protein L9)
- RPL23 (ribosomal protein L23)
- ITGA3 (integrin subunit alpha 3)
- IGF2BP2 (insulin like growth factor 2 mRNA binding protein 2)
